Gene set: CONCANAVALIN A 596316 mouse GSE17184 sample 3365
Species: Mus musculus
Database: Enrichr library Drug Perturbations from GEO
Study: GSE17184
Set type: genes differentially expressed after treatment with a drug or compound
Resource: http://www.ncbi.nlm.nih.gov/geo/

Up-regulated or higher (334):
Lrg1, Glud1, Trp53inp2, Plscr1, Rdh9, Tfr2, Gm5805, Gm8801, Klf15, Lilrb4a, Gstm1, Mcfd2, Pim3, Cyp2b9, Bag3, Eci2, Serpind1, Jun, Ier3, Cyp2c68, Acadm, Cebpb, Cyp1a2, Fgl1, Serinc3,
Bhmt, Stat3, Saa4, Lcn2, Ier2, Paics, Hnrnpa2b1, Hnf4a, Ccl9, Psmb4, 1810055G02Rik, Serpine1, Serpina6, Pck1, Ly6e, Ppp1ca, Iigp1, Gstm3, Sult2a2, Hsd17b2, Angptl3, Sod1, Slc39a14, Slc25a15, Bhmt2,
Mfsd2a, Serpina10, Cxcl9, Slc29a1, Wsb1, Insig2, Irf1, Naca, Cyp2b13, Hsd17b6, Ifrd1, Hint1, Gadd45g, Lgals9, Actg1, Amd1, Lamp2, Asl, Bud31, Plin5, Gcdh, Zbtb16, Ndufa2, Fmo3, Ell2,
Fth1, Vtn, Rrs1, Hacl1, Itih2, Zfp36, Psmc4, Tgm2, Tuba4a, Aldh6a1, Cd164, H2-K1, Ldha, Nrn1, Hspa8, Serpina7, Plcxd2, Apcs, Ang, Lbp, Shb, Herpud1, Ccl2, Pla2g12b, Cyp2c38,
Gldc, Hspb8, Rhob, Clpx, Ptp4a1, AI195470, Tmem205, Hspa1a, Rpl36a, Atp5mk, Btg2, Idi1, Ifitm2, Tsc22d3, Dnajb1, Slc25a25, Dnaja1, Agxt, Phlda1, AW112010, Actb, Plg, Hspa1b, Sgk1, Slc38a2,
Hpn, Vmp1, Got1, Adh4, Cyp2d26, Apoa5, Rcl1, Fos, Mat1a, Gstt3, Cxcl10, Sds, Cd1d1, Mt1, G6pc1, Ndrg2, Cpn2, Rdh7, Cth, Ccnl1, Nnmt, Cxcl2, Cbs, Lpin1, Acad11,
Eef1b2, Acox2, Apon, Jdp2, S100a9, Egr1, Steap4, Oaz1, Slc25a51, Tgtp1, Glo1, Irgm2, Rasgef1b, Prg4, Crp, Fga, Arhgef26, A230061C15Rik, Orm1, Ripk2, St3gal5, S100a8, Gm13363, Creg1, Ttpa,
Serpina3g, 3930401B19Rik, 9030619P08Rik, Csrnp1, Snx10, Itih3, Hmox1, H3f3b, Fgg, Cyp2c70, Aass, Crot, Fn1, Gadd45b, Icam1, Fmo1, Amfr, Pnrc1, Rnase4, Nfkbia, Sult1a1, Abcb11, Crip2, Dusp1, Oat,
Tlr2, Dmgdh, Aldh1a1, Hmgcs1, Ces1c, Rcan1, Pptc7, AW555355, Gstm2, Mug3-ps, Birc3, Angptl4, 1200016E24RIK, Hsd3b7, Mup3, Ppp1r3b, Tnfaip2, S100a10, Fgb, Fmo5, Pdcd5, Lcat, Il1a, Junb, Ahsg,
Bcl3, Cyp2b10, Gstz1, Xbp1, Pnp, H2bc4, Orm2, Cd83, Rbm7, Ei24, Slc7a2, C4bp, Il1b, Rnd1, Gjb1, Amy1, Alas1, Tnfaip3, Clu, Agt, Birc2, Errfi1, Rps13, Saa1, Tdo2,
Cyp4a10, Rnd3, Pim1, Hmgcs2, Raph1, Trp53inp1, Rnaset2b, Mt2, Cyp2c50, Leap2, H2-D1, Ppa1, Rplp0, Hal, Agtr1a, Myd88, Srgn, Oaz1-ps, B2m, Cxcl1, Akr1a1, Cebpd, Dusp6, Itih4, Retreg1,
Noct, Wfdc21, Socs3, Hp, Saa3, Ccn2, Mreg, Por, 1200015M12Rik, Hsp90ab1, Cd14, Ppp1r3c, Dnajb4, Atf5, Scarb1, Slc38a4, Rela, Cp, Cyp7a1, Mbl2, Nfkbiz, Rida, Cyp2c39, Gbp10, Hpd,
Tubb2a, Lhpp, Hao2, BC094435, Sdc4, Gm9790, E430024C06RIK, H2bc13, Cdo1, Atp1b1, C2, Shld2, Sult1d1, Acat3, Fau, Ddx3x, Arg1, Serpinf2, Zfp36l1, Degs1, Mbl1, Marcksl1, Serpina3m, Serpina3n, Ctnnb1,
Cish, Gsta3, Mrps34, Cyp4a14, Fh1, Igfbp1, Saa2, Plk3, Tat

Down-regulated or lower (264):
1810019D21Rik, 4633401B06Rik, 4931408D14Rik, 6430706D22Rik, A130040M12Rik, Aadac, Abca8a, Abcd3, Abcg2, Abhd14b, Acaa1b, Acly, Acot3, Acox1, Acsl5, Acss2, Adh1, Adipor2, Ak2, Akr1c6, Alb, Aldob, Amacr, Aox3, Apoa1,
Apoa2, Apoc1, Apol7a, Arrdc3, Aspg, Ass1, Atp5f1b, Atp5f1c, Atp5mc3, AY036118, BC005537, BC024137, C1qbp, C3, C9, Ca3, Cdc14b, Cdhr5, Cebpa, Ces1d, Ces1f, Ces2a, Ces2c, Ces3b, Chdh,
Cideb, Cisd1, Cks2, Comt, Cox5a, Cox6c, Cox7a2, Cps1, Cxcl12, Cxxc5, Cyb5r3, Cyp2c23, Cyp2c29, Cyp2d9, Cyp2e1, Cyp2f2, Cyp3a11, Cyp4a12a, Cyp4f15, Cyp7b1, Cyp8b1, Dbp, Depp1, Dhtkd1, Dmbt1,
Gpt, Dstn, Eef1a1, Ehhadh, Elovl2, Elovl5, Elovl6, Eno1b, Enpep, Erbb3, Ero1a, Etfb, Etfbkmt, Etnppl, Fabp1, Fads1, Fads2, Fam47e, Fasn, Fbp1, Fdx1, Fnip2, Foxa2, G0s2, Gamt,
Gapdh, Gc, Rgs16, Glrx5, Gm10293, GM3601, Gm4076, Gpam, Gpx1, Grb7, Gstp1, Gstt1, Gulo, Gys2, H2-Q10, Hadh, Hao1, Hba-a2, Hbb-b1, Hes6, Hgfac, Hhex, Higd1c, Hjv, Hmgn1,
Hmgn2-ps1, Hsd11b1, Hsd17b11, Hsd3b3, Hsd3b5, Igfbp2, Igfbp4, Inmt, Keg1, Khk, Krt8, Kxd1, Lactb2, Lipa, LOC100048884, LOC100503721, LOC630855, Lpcat3, MARC2, Mgst1, Mid1ip1, Miga2, Mir22hg, Mlxipl, Mup10,
Mup7, Nat8f1, Nat8f5, Neat1, Nr0b2, Nrep, Nudt7, Oaf, P4hb, Pah, Paqr9, Pcbd1, Pde3b, Pdhb, Pebp1, Pgk1, Phyh, Pklr, Plin2, Rbp4, Ppara, Ppia, Ppm1k, Prdx5, Proc,
Pygl, Qdpr, Rarres1, Rgn, Rnf103, Rnf125, Rnf152, Rpl10, Rpl10a, Rpl13, Rpl17-ps10, Rpl19, Rpl22l1, Rpl23, Rpl23a, Rpl27a, Rpl3, Rpl31-ps12, Rpl38, Rpl39, Rpl6, Rpl7a, Rps11, Rps15a, Rps2,
Rps23, Rps27a, Rps5, Rpsa, Sar1b, Sc5d, Scd1, Sdhb, Selenbp1, Selenop, Sema4g, Serpina1a, Serpina1b, Slc19a2, Slc22a1, Slc22a30, Slc22a7, Slc25a1, Slc25a11, Slc25a3, Slc25a47, Slc25a5, Slc2a2, Slc38a3, Slc46a3,
Slco1a1, Sord, Srebf1, Srsf5, Ssr3, Stard4, Suclg1, Sucnr1, Sult2a8, Me1, Tecr, Tfpi2, Thrsp, Tkfc, Tm7sf2, Tmbim6, Tmem150a, Tmt1a, Tmt1b, Tprkb, Tpt1, Trf, Trim28, Tsc22d1, Tst,
Ttc39c, Ttr, Ubc, Ugt1a10, Ugt2b1, Ugt2b36, Ugt2b5, Uox, Uqcrb, Uqcrc1, Vdac1, Vkorc1, Wee1, Zfp871
